Gene list: BRD-K10995081_-666_HEPG2_6.0_h_10.0_um
Species: Homo sapiens
Database: Harmonizome dataset LINCS L1000 CMAP Signatures of Differentially Expressed Genes for Small Molecules
Set type: small molecule perturbation
Association: gene-small molecule associations by differential expression of gene following small molecule perturbation
Measurement: gene expression by L1000 assay

Increased expression (66):
1060P11.3 ABHD4 ACSL1 ALDOC ALOX15B APOD AUTS2 AZGP1 CA12 CD47 CDH1 CES1 CFD COBL COL9A3 CYP1B1 CYP51A1 DBI DDIT4 DDX3Y DHCR24 DHCR7 EBP EIF1AY EMP2
FADS1 FDFT1 FOXO4 FTH1 GMDS GPX3 HDAC6 HMGCR HMGCS1 JADE2 KDM5D KLK11 LPL LSS NEBL NFATC3 NUPR1 OPN3 OSBPL9 PDPN PIP PLEKHB1 PROM1 PRSS21 PSD3
PSPH RAB40B RAB4A SCD SELENOP SLC1A1 SOX9 SQLE SSBP2 SULT1A1 TCN1 TECR TIMM22 TMSB15A TMT1A WIPI1

Decreased expression (60):
PFKP, UPP1, HSPB8, TSPAN12, TLE1, MMP12, GEM, FHL2, CDC25A, PDLIM3, ADGRG6, MTERF3, THBS1, HLA-DPA1, PDLIM5, GBP1, TOR1A, SERPINE1, FZD6, CALD1, FHL1, RRS1, ID3, KRT13, TMEM47,
LY96, FGL2, XIST, CFLAR, FABP7, PGAM1, CKAP4, ITGAE, ADM, JAG1, RGS5, NNMT, ATF3, CDC42, SST, AKAP12, TFPI2, MRPS2, CELF2, CCN1, SLC27A3, GLIPR1, PAEP, MICAL2, CD24,
IER3, S100A7, IGFBP7, S100A8, PLN, MARCKS, PFKFB3, TXNDC9, GJA1, TRIB2
